Organism: Homo sapiens
Source: Harmonizome dataset LINCS L1000 CMAP Chemical Perturbation Consensus Signatures
Set type: small molecule perturbation
Association: gene-small molecule associations by differential expression of gene following small molecule perturbation
Measurement: gene expression by L1000 assay

Increased expression (2):
- C5 (complement C5)
- TCEA2 (transcription elongation factor A2)

Decreased expression (1):
PARP2

Gene list: SA-1921614
